CPC006 A549 24H-ku 0060648 trihydrochloride-10.0
Homo sapiens, Enrichr library LINCS L1000 Chem Pert

Set type: genes differentially expressed after treatment with a drug or compound
Resource: https://clue.io/

Up-regulated or higher (50):
ABI2 ANKMY1 APAF1 ATF2 BTF3P11 CASP6 CBFA2T2 CCDC22 CDC42BPA CDH3 CEP43 CHD4 CHRDL1 CLASP2 COX7A2 COX7B CPNE6 CPOX DLGAP4 DSTNP2 ELP4 EP400 FAM53C FOXC2 FOXN3
FRS2 FZD9 GGCX GHR GRB10 GTF2H2B GZMH HMGXB4 HNRNPA3 HTR5A HUS1 IGHM IMPDH1 KBTBD11 LHX1 NOTCH1 PACSIN3 PNP RAB3GAP2 RAD50 RPAIN SKIC2 STK10 SUGCT TAF1A

Down-regulated or lower (77):
ACTB, ADAM5, ADGRE3, AKIRIN2-AS1, AKR1A1, AKR1C1, AKT1, AMBRA1, AMD1, AMIGO2, ANK2, ASS1, ATP6V1D, AURKA, B3GALT1, BABAM2, BAD, BAHD1, BCAT1, BCL2L1, BGN, BTD, C2CD2, CASKIN2, CCL19,
CCNF, CCT5, CDC16, CDKN2D, CEP290, CES3, CHEK1, CILP, COL10A1, CRB1, DKK3, DPF2, DUSP3, FAM13A, FMO2, FNBP1, FOLH1, FRMPD4, GABRG2, GABRR2, GCAT, IL27RA, ITGA2B, JMJD6, KLHL21,
LAGE3, MAPK13, MTCL1, MYL9, NALF2, NFIB, NOS3, NPC1, PIP4K2B, PKLR, PLOD3, PLPBP, PLXNA1, PODNL1, PPID, RFX5, RPL18, SH3BP5, SIKE1, SOX11, STAT5B, THAP11, TIMM17B, TOP2A, ZDHHC6,
ZMIZ1, ZNF821
